Organism: Homo sapiens
Source: Enrichr library LINCS L1000 Chem Pert
Set type: genes differentially expressed after treatment with a drug or compound
Resource: https://clue.io/

Up-regulated or higher (115):
- ABHD2 (abhydrolase domain containing 2, acylglycerol lipase)
- ADAP1 (ArfGAP with dual PH domains 1)
- ADH5 (alcohol dehydrogenase 5 (class III), chi polypeptide)
- ADRA1A (adrenoceptor alpha 1A)
- ADRA2B (adrenoceptor alpha 2B)
- ARFIP1 (ARF interacting protein 1)
- ARHGAP12 (Rho GTPase activating protein 12)
- ARHGDIA (Rho GDP dissociation inhibitor alpha)
- ARID4B (AT-rich interaction domain 4B)
- ARID5B (AT-rich interaction domain 5B)
- ARPC2 (actin related protein 2/3 complex subunit 2)
- ASB4 (ankyrin repeat and SOCS box containing 4)
- ATP6AP2 (ATPase H+ transporting accessory protein 2)
- ATP6V1E1 (ATPase H+ transporting V1 subunit E1)
- BTBD2 (BTB domain containing 2)
- C11orf71 (chromosome 11 open reading frame 71)
- CAD (carbamoyl-phosphate synthetase 2, aspartate transcarbamylase, and dihydroorotase)
- CBFA2T2 (CBFA2/RUNX1 partner transcriptional co-repressor 2)
- CCDC144A (coiled-coil domain containing 144A)
- CCNB2 (cyclin B2)
- CDC27 (cell division cycle 27)
- CDH3 (cadherin 3)
- CEP57 (centrosomal protein 57)
- CH25H (cholesterol 25-hydroxylase)
- CLDN18 (claudin 18)
- CTRB2 (chymotrypsinogen B2)
- CTSE (cathepsin E)
- CYTH1 (cytohesin 1)
- DBI (diazepam binding inhibitor, acyl-CoA binding protein)
- DICER1 (dicer 1, ribonuclease III)
- DTNA (dystrobrevin alpha)
- EPS15 (epidermal growth factor receptor pathway substrate 15)
- FGA (fibrinogen alpha chain)
- FSD1 (fibronectin type III and SPRY domain containing 1)
- GABBR1 (gamma-aminobutyric acid type B receptor subunit 1)
- GRIK1 (glutamate ionotropic receptor kainate type subunit 1)
- GRM5 (glutamate metabotropic receptor 5)
- GSAP (gamma-secretase activating protein)
- GYPA (glycophorin A (MNS blood group))
- HAVCR1 (hepatitis A virus cellular receptor 1)
- HS3ST3A1 (heparan sulfate-glucosamine 3-sulfotransferase 3A1)
- HUNK (hormonally up-regulated Neu-associated kinase)
- HUS1 (HUS1 checkpoint clamp component)
- IDH3A (isocitrate dehydrogenase (NAD(+)) 3 catalytic subunit alpha)
- IGFALS (insulin like growth factor binding protein acid labile subunit)
- IGFBP1 (insulin like growth factor binding protein 1)
- IL12A (interleukin 12A)
- IL16 (interleukin 16)
- IL22RA1 (interleukin 22 receptor subunit alpha 1)
- INO80B (INO80 complex subunit B)
- IQSEC3 (IQ motif and Sec7 domain ArfGEF 3)
- ITGA2 (integrin subunit alpha 2)
- ITGB3 (integrin subunit beta 3)
- ITPR1 (inositol 1,4,5-trisphosphate receptor type 1)
- KATNA1 (katanin catalytic subunit A1)
- KAZN (kazrin, periplakin interacting protein)
- KBTBD11 (kelch repeat and BTB domain containing 11)
- KCNK15 (potassium two pore domain channel subfamily K member 15)
- KCTD12 (potassium channel tetramerization domain containing 12)
- KIAA0753 (KIAA0753)
- KIF17 (kinesin family member 17)
- KPNA6 (karyopherin subunit alpha 6)
- KRT19P2 (keratin 19 pseudogene 2)
- LAP3 (leucine aminopeptidase 3)
- LEPR (leptin receptor)
- LGI1 (leucine rich glioma inactivated 1)
- LRPAP1 (LDL receptor related protein associated protein 1)
- MPP3 (MAGUK p55 scaffold protein 3)
- NPAS2 (neuronal PAS domain protein 2)
- NPEPL1 (aminopeptidase like 1)
- NPHP4 (nephrocystin 4)
- NRIP3 (nuclear receptor interacting protein 3)
- NRXN2 (neurexin 2)
- NTRK2 (neurotrophic receptor tyrosine kinase 2)
- NUDT7 (nudix hydrolase 7)
- NUSAP1 (nucleolar and spindle associated protein 1)
- OCEL1 (occludin/ELL domain containing 1)
- OSBPL7 (oxysterol binding protein like 7)
- P2RY2 (purinergic receptor P2Y2)
- PARM1 (prostate androgen-regulated mucin-like protein 1)
- PATJ (PATJ crumbs cell polarity complex component)
- PHKA1 (phosphorylase kinase regulatory subunit alpha 1)
- PIP (prolactin induced protein)
- PIP4K2A (phosphatidylinositol-5-phosphate 4-kinase type 2 alpha)
- PITPNM1 (phosphatidylinositol transfer protein membrane associated 1)
- PKLR (pyruvate kinase L/R)
- PLS1 (plastin 1)
- PPFIBP2 (PPFIB scaffold protein 2)
- PPIA (peptidylprolyl isomerase A)
- PRCP (prolylcarboxypeptidase)
- PRDM2 (PR/SET domain 2)
- PRPF4 (pre-mRNA splicing tri-snRNP complex factor PRPF4)
- PRR14 (proline rich 14)
- PTPN21 (protein tyrosine phosphatase non-receptor type 21)
- RAB11FIP2 (RAB11 family interacting protein 2)
- REEP4 (receptor accessory protein 4)
- SEC63 (SEC63 protein translocation regulator)
- SFRP1 (secreted frizzled related protein 1)
- SLC5A6 (solute carrier family 5 member 6)
- SMYD3 (SET and MYND domain containing 3)
- SORBS3 (sorbin and SH3 domain containing 3)
- SYNRG (synergin gamma)
- TAF6 (TATA-box binding protein associated factor 6)
- TAPBPL (TAP binding protein like)
- TBC1D1 (TBC1 domain family member 1)
- TCF12 (transcription factor 12)
- TERF2IP (TERF2 interacting protein)
- THRA (thyroid hormone receptor alpha)
- TM6SF1 (transmembrane 6 superfamily member 1)
- TMEM161A (transmembrane protein 161A)
- TRAM2 (translocation associated membrane protein 2)
- TRIM13 (tripartite motif containing 13)
- UBE3C (ubiquitin protein ligase E3C)
- UBQLN2 (ubiquilin 2)
- ZKSCAN5 (zinc finger with KRAB and SCAN domains 5)

Down-regulated or lower (78):
- CRYZL1 (crystallin zeta like 1)
- SH3BP5 (SH3 domain binding protein 5)
- ARHGAP35 (Rho GTPase activating protein 35)
- ADSL (adenylosuccinate lyase)
- AZI2 (5-azacytidine induced 2)
- CCDC92 (coiled-coil domain containing 92)
- HCG4B (HLA complex group 4B)
- RAC2 (Rac family small GTPase 2)
- AP3S2 (adaptor related protein complex 3 subunit sigma 2)
- ADGRB1 (adhesion G protein-coupled receptor B1)
- ATAD2 (ATPase family AAA domain containing 2)
- ALDH4A1 (aldehyde dehydrogenase 4 family member A1)
- XBP1 (X-box binding protein 1)
- GP2 (glycoprotein 2)
- FASTKD1 (FASTK mitochondrial RNA regulator 1)
- NPC1 (NPC intracellular cholesterol transporter 1)
- LIMCH1 (LIM and calponin homology domains 1)
- ATP2C1 (ATPase secretory pathway Ca2+ transporting 1)
- CACNA1I (calcium voltage-gated channel subunit alpha1 I)
- PTK2B (protein tyrosine kinase 2 beta)
- CDK6 (cyclin dependent kinase 6)
- ADCK2 (aarF domain containing kinase 2)
- DEPDC5 (DEP domain containing 5, GATOR1 subcomplex subunit)
- SLC25A16 (solute carrier family 25 member 16)
- B4GALT1 (beta-1,4-galactosyltransferase 1)
- GRM1 (glutamate metabotropic receptor 1)
- CRY2 (cryptochrome circadian regulator 2)
- SYK (spleen associated tyrosine kinase)
- ADAMTS9 (ADAM metallopeptidase with thrombospondin type 1 motif 9)
- DPT (dermatopontin)
- SMC1A (structural maintenance of chromosomes 1A)
- PRKAR1B (protein kinase cAMP-dependent type I regulatory subunit beta)
- AMIGO2 (adhesion molecule with Ig like domain 2)
- CDHR1 (cadherin related family member 1)
- BAHD1 (bromo adjacent homology domain containing 1)
- KPLCE (KPRP N-terminal and LCE C-terminal like protein)
- GYS1 (glycogen synthase 1)
- FDFT1 (farnesyl-diphosphate farnesyltransferase 1)
- C6orf62 (chromosome 6 open reading frame 62)
- CCNF (cyclin F)
- ELK4 (ETS transcription factor ELK4)
- ATP2A3 (ATPase sarcoplasmic/endoplasmic reticulum Ca2+ transporting 3)
- CLDN7 (claudin 7)
- ASGR2 (asialoglycoprotein receptor 2)
- ATP6V0E2 (ATPase H+ transporting V0 subunit e2)
- EPHB3 (EPH receptor B3)
- DNAJC4 (DnaJ heat shock protein family (Hsp40) member C4)
- CARMIL1 (capping protein regulator and myosin 1 linker 1)
- ABCG1 (ATP binding cassette subfamily G member 1)
- BHLHE40 (basic helix-loop-helix family member e40)
- FERMT2 (FERM domain containing kindlin 2)
- CEP135 (centrosomal protein 135)
- CIB2 (calcium and integrin binding family member 2)
- CHD3 (chromodomain helicase DNA binding protein 3)
- RAB27A (RAB27A, member RAS oncogene family)
- BRCA2 (BRCA2 DNA repair associated)
- NR3C1 (nuclear receptor subfamily 3 group C member 1)
- AKT1 (AKT serine/threonine kinase 1)
- CD7 (CD7 molecule)
- PROS1 (protein S)
- PRB1 (proline rich protein BstNI subfamily 1)
- PUM2 (pumilio RNA binding family member 2)
- CMAS (cytidine monophosphate N-acetylneuraminic acid synthetase)
- DNAL4 (dynein axonemal light chain 4)
- CEACAM5 (CEA cell adhesion molecule 5)
- CD209 (CD209 molecule)
- GAR1 (GAR1 ribonucleoprotein)
- CTNND1 (catenin delta 1)
- CASP10 (caspase 10)
- CDKN2D (cyclin dependent kinase inhibitor 2D)
- FPR3 (formyl peptide receptor 3)
- GNL3L (G protein nucleolar 3 like)
- ARRB2 (arrestin beta 2)
- APOC4 (apolipoprotein C4)
- NUP62 (nucleoporin 62)
- GABRA4 (gamma-aminobutyric acid type A receptor subunit alpha4)
- DYNC2LI1 (dynein cytoplasmic 2 light intermediate chain 1)
- ADSS2 (adenylosuccinate synthase 2)

Gene set: CPC016 A549 6H-betamethasone 17,21-dipropionate-10.0
